# linc1543 experiment 136

Organism: Mus musculus
Source: LncRNA2Target, expression changes after lncRNA knockdown or overexpression

Genes that go up (1):
- Plpp6 (phospholipid phosphatase 6)
